KCNMA1 knockdown 96h HEPG2
Homo sapiens, Enrichr library L1000 Kinase and GPCR Perturbations

Set type: genes differentially expressed after knockdown, knockout, mutation or overexpression of the named gene
Resource: https://clue.io/

Up-regulated or higher (300):
FASLG, DRICH1, KDM4A, HAP1, KPNA5, ZNF460, ESRRA, OR2J2, RPS14P3, GLP1R, TRA2A, WNT16, NFKBIB, MMP25, ACKR5, LTF, YIF1B, GTF3C2, ZNF550, H2AC4, MASP1, IFNA6, PSMD10, SMARCA4, GRK1,
CDC42EP2, CCT8L2, RPS15, HECW1, TBC1D17, PCNX1, AMBRA1, RPL18, LOC729164, POFUT2, CLDN11, NFKB2, PAX3, F2RL3, EXT1, CCNT2, STK3, NEUROD4, KIF25, GCGR, ACTL8, MAL, LOC100130741, TAPBP, DCAF13,
FLJ20712, GGTLC2, ATP6V0A2, LOC100506571, ESPN, SNX1, ANKMY1, DENND1A, CRLF2, NEUROG2, NYX, MR1, CFAP410, MAX, CHAD, TACR1, SGCG, PHC3, TAS2R14, ZNF3, RAD9A, ALPI, GPR137, LOC157562, SLC15A1,
FABP2, KEAP1, NCOA2, TAF6L, HFE, RANBP3, ZNF224, VPS53, SENP6, RCE1, SLC49A3, ZIC4, RPS28, HMX1, REPS1, DNAH9, GSTZ1, ARK2N, ZNF384, RPL28, MMP24, RPS18, ZNF473, NEUROG1, DOT1L,
PVT1, WDR4, NPR2, EXOG, GABARAPL3, TRPV5, YY2, SLC2A4, RPS3, AFG2B, MASP2, TRBV10-2, DHX38, TTC38, CTDP1, CYTH3, LOC100129648, CHERP, SNRNP35, SYT12, PLCL2, ERBB3, DNAJC4, TELO2, NPPA,
KIDINS220, N4BP1, MED25, WDR91, ERICH1, PCBP2, MTMR3, SSX3, FKRP, KIR2DL1, ZNF614, POU6F1, ING1, CACNA1B, FRMD8, TBX6, HOXA3, PDS5B, PLD1, TMEM156, TAF1C, L3MBTL1, H2AC15, VSX1, GFER,
USP34, GTPBP1, GJC2, LOC100507164, KAZALD1, FGFR2, CACNA1G, NEUROG3, CEP250, TMEM151B, CCDC33, LCMT1, LOC100130331, STAT2, BCL2L10, CLP1, FANCA, PDX1, UBE2L6, ADAMTS13, NISCH, KLHL36, E4F1, BMP3, MED6,
RPL41, PHIP, AAK1, SH2B1, GPR45, RBM5, ZCWPW1, CD2BP2, WDR46, ZFHX2, MYL10, IL25, TONSL, TBC1D29P, RPL17, RBM19, FUT9, RFX3, SART3, TNPO2, SAA3P, LPAL2, GPR132, LPAR2, SUPT20H,
ELF2, ANGEL1, ZDHHC17, PPIEL, DNAAF8, CA5B, MBNL2, TP53BP1, NIT1, ALMS1, NF1, RPLP0, TMEM212, TUT4, BTRC, SPATA2, BEST1, EBLN2, DTNB, TCF3, RBM26, DNASE1, ROM1, TAP2, QTMAN,
FYN, TMOD2, SH2D3A, CLCN1, LOC157627, EEF1A1, TTLL5, MGAT5, PAK1, ZNF362, MSH6, FOXH1, PMM2, ABCB11, CSPP1, OR1D2, GHSR, TRPM3, CASP4, QARS, NHLH2, NR6A1, AKAP9, SIGLEC8, KRI1,
CLCNKB, IKBKB, SEMA6C, NFATC2IP, STXBP1, H2BC13, FZR1, LOC646934, BTN2A2, PI4KB, SEMA7A, WDR33, MATN1, ZNF44, FOXO4, RPL23AP53, CYP3A43, IL23A, EFNA5, VRK3, CPSF4, CEP97, ASIC1, C5AR2, KREMEN2,
MRPL11, HAAO, ONECUT1, RPL10, USP22, SETD4, RNF40, TNFRSF13B, BRWD1, ZSCAN2, SETDB1, PRPF19, BAZ2B, DECR1, ANKLE2, BTNL3, HCN4, GDF11, TECPR2, GOLGA6A, PEX16, MTNR1B, CEP152, PRKAG2, EEF1G

Down-regulated or lower (300):
A2M, AARSD1, ACADVL, ACBD3, ACSM1, ACTL7B, ACTR2, ACTR5, ADAMTSL2, AGA, AKAP1, AKAP13, ALLC, ALOXE3, ALX3, ANXA2, ANXA4, ANXA7, AP4S1, APEX1, ARHGAP1, ARHGAP11A, ASB4, ASIC4, ATF7,
ATP1B4, ATP6V0A1, B4GALT3, BAIAP2, BCAP29, BCL7B, BEAN1, BICDL1, BLZF1, BNIP1, BPESC1, BRS3, BTN2A3P, BUB1, C10orf88, C13ORF41, C3, CABIN1, CADM4, CAMK2N1, CAPN10, CASKIN2, CBL, CBX8, CCDC70,
CCDC82, CCDC85C, CCHCR1, CCT5, CD44, CD68, CDC25C, CDCA8, CEBPB, CENPO, CFAP44, CHST3, CLOCK, CLUL1, CNNM1, COL19A1, COL4A3, COL8A1, CORO2A, COX11, CPLX2, CRACDL, CSNK1A1, CTAGE1, CTSD,
CUL9, CYLC1, CYP2U1, DCAF7, DENND1B, DESI2, DIAPH1, DIAPH2-AS1, DISC1, DNAJB12, DNAJC13, DOLPP1, DSN1, DUS4L, DXO, ECE1, EDN1, ELP4, ETV3, EVI5, EXTL3, FAM13C, FAM149B1, FAM162A, FAM76A,
FAM90A1, FGF3, FH, FILIP1L, FN3K, FNDC8, FOXC2, FSTL4, GABRG3, GCFC2, GEMIN2, GGA3, GNRH1, GOLGA1, GOLIM4, GPX5, GRB10, GRK6, GTF2A2, GTSE1, GUF1, H4C6, HABP4, HBEGF, HEMK2,
HGH1, HLA-DRB6, HNF1A, HTATSF1, ICA1, ICMT, IDH1, IGF2R, IL17RC, IL19, INTS7, ITGB1, ITGB5, KCNQ3, KCNV1, KIAA1654, KIF18A, KLF17P1, KLHL20, KRT18, KRT23, KRT3, KRT33B, KRT8P12, LARGE1,
LBX1, LOC100287590, LOC51145, LRRC75B, LSM12, LY6G6E, LYPLA2P1, MAPRE2, MCF2, MCPH1, MED31, METTL13, MGAT4C, MKRN2, MKRN3, MORC1, MRAS, MRGBP, MROH9, MRPL13, MRPS18C, MRTFA, MYH15, MYO15A, NAGLU,
NCBP1, NCKIPSD, NDUFA9, NDUFAF5, NDUFS2, NEK1, NMT1, NOL10, NPTX2, NSUN7, NUP85, OPRL1, OPRM1, OR1F2P, OSGIN2, P2RX3, PADI4, PASK, PAX8, PCNA, PDGFB, PDK3, PEG10, PELP1, PFN1,
PIN1P1, PLOD3, PLSCR2, POLA1, POLDIP3, POPDC2, POT1, POU3F1, PPARA, PPEF1, PPP1R2, PRELID3A, PREX2, PRKAA2, PRO2012, PSMB2, PSMD11, PYCR1, RAB23, RAB40A, RENBP, RFC1, RGS11, RGS6, RHOA,
RPF1, RPL21, RPL39L, RRP1B, RSU1, S100A5, SBSPON, SCAND2P, SDC1, SDHA, SEC22A, SFI1, SIRT5, SLC19A4P, SLC26A1, SLC2A11, SLC38A12, SLC38A2, SLC6A2, SLC7A5, SLC9A7, SMAD9, SMARCC1, SMYD5, SNHG20,
SPACA1, SPART, SPATA1, SPECC1L, SPEG, SPN, SPON2, SPTLC1, ST13, ST3GAL4, STIM1, SUV39H2, TAGLN, TBCE, TEX15, TEX261, THAP9, THEM6, TIMP1, TMC7, TMEM209, TMEM214, TMSB10, TNFRSF4, TNK2,
TNR, TPI1, TRIM3, TRMO, TRPC1, TRPC3, TRPC5, TTLL3, TUBD1, TUBG2, UBASH3A, UBE2D1, UBE2D4, UBE2V2, UMPS, UPK3A, XRCC6, ZBED8, ZC3H15, ZCCHC4, ZFP37, ZNF205-AS1, ZNF471, ZNF696, ZSCAN12
